Set: Genes Down-Regulated In Pvalb/Th-expressing Interneurons Of zQ175DN Vs WT PMID32681824
Species: Homo sapiens
Database: Enrichr library HDSigDB Human 2021
Study: PMID:32681824
Set type: gene signatures collected for Huntington's disease research
Resource: https://www.hdinhd.org/

Genes (205):
ABLIM3, ADCY1, AGO2, AGO3, AHI1, AKAP8L, ALCAM, ANKH, AP2B1, ARGLU1, ARHGAP5, ARIH1, ASTN2, ATP2B1, ATP2C1, ATP6V0B, ATP8A1, ATXN2, B3GALT1, BCR, BRAF, BRINP1, BTAF1, CAMK1, CCNT2,
CDH11, CELF1, CEMIP, CHD6, CHL1, CKB, CLSTN3, CLVS1, CNR1, CPE, CREB1, CTNNA3, CTTNBP2, CYRIA, DCTN4, DDX17, DDX24, DHX36, DMXL1, EEPD1, ELAVL2, ELOVL6, ENOX1, EPHA7, ERBB4,
ETV1, ETV5, EVL, EXT1, FLRT2, FNIP2, FSTL4, FUBP1, FUS, GAB2, GAB4, GABRD, GAD1, GNAO1, GNAS, GPR176, GPR83, GPR88, GRIA2, GRIN2A, HDAC9, HIP1, HNRNPA2B1, HNRNPU, HOMER1,
HPCAL1, HS3ST4, HS6ST3, HSD17B12, HSPA4, HUNK, ICE1, INTS6L, IQSEC3, JARID2, KANSL1, KCNC2, KCNJ6, KIF21A, KIF2A, KIT, KRIT1, LDLRAD3, LGI1, LIMCH1, LNX1, LRCH1, LUC7L2, LURAP1L, MAP3K13,
MAPK10, MATK, MBNL1, MDH1, MEF2C, MIB1, MKX, MTDH, MYO1E, NAA15, NCKAP1, NEK7, NKTR, NLK, NMT2, NPTN, NR3C1, NR4A1, NVL, NWD2, NXPH1, OSBPL3, OSBPL8, OXR1, PAM,
PCGF5, PDE10A, PDE3A, PEG3, PENK, PLCL2, PLEKHH2, PLEKHO1, PLP1, PLPPR4, PLPPR5, PLXNC1, PNISR, PPM1E, PPM1L, PSMA1, PSME4, QKI, RALGAPA2, RASAL2, RBM25, REV3L, RGS7BP, RMDN1, RNF144B,
RNF24, ROCK2, RSRP1, RUNX2, SENP6, SETBP1, SF3B1, SFPQ, SGK1, SH3RF3, SHC3, SIK3, SLC22A17, SLC23A2, SLC4A4, SNAP25, SPIRE1, SPOCK1, SPRED1, SPRED2, SRPK2, SRRM2, SRSF1, SRSF2, ST8SIA4,
STRN3, SYN2, TCAF1, TCERG1, TENM2, THSD7A, TIAM1, TMEM108, TMEM196, TOP1, TRIM9, TRPS1, TTC14, TTC19, TTC3, TTC39C, TTR, UBN2, USP9X, USP9Y, WIPF3, XPO7, ZBTB11, ZBTB16, ZDHHC2,
ZEB2, ZMYM4, ZNF280D, ZNF804A, ZRANB2
